UBXN7
Homo sapiens, CM4AI KOLF21J CRISPRi Gene Perturbation Atlas, Harmonizome

Up-regulated genes (215):
ABCA4, ABCC9, ACKR5, ACTL8, ADAMTSL2, ADGB, ADGRG1, AKR7A3, AMIGO1, ANGPTL6, AP5M1, APOD, APPL1, ARHGAP36, ARHGDIB, ATP6V0C, BANF2, BCL2L15, BCO1, BPNT2, BRIP1, BTK, C1QL2, C20orf144, C2CD4A,
CADPS2, CAMK2A, CCDC137, CCDC42, CD8B2, CDC40, CDKN2A, CDX2, CEACAM16, CHRNG, CIMIP2C, CMPK2, CRTAM, CXCR2, DCAF6, DDN, DNAJB6, DPH1, DRC7, DSG3, DTX3L, DUSP8, DYNAP, EIF2S3B, EMP1,
EOMES, EPGN, EPS8L3, ERMN, ESPNL, EVL, F7, F8A3, FABP9, FAM161B, FAM180A, FAM25C, FCMR, FGF4, FOXC1, FOXG1, FOXR1, FRG2C, GALNT5, GAS2L2, GDF9, GJD2, GLO1, GMFG, GML,
GNA15, GOLGA6C, GPR6, GPR83, GSC2, GSTM5, GSTT2, GSTT2B, GTF2E2, H2BW2, H3C14, HELLS, HIC1, HK2, HNF1A, HNF4A, HPX, HRH4, HSP90B1, IGF2, IL12A, IL21R, IRX3, ITGB4, KCNA6,
KCNA7, KCNU1, KCTD19, KLRF2, LGALS4, LMX1B, LOC124901449, LOC124903372, LRG1, LRRC15, LRRC25, LRRC38, LRRC61, MAGEA2, MAP2K2, MAPK8IP2, MBD4, MC5R, MMP10, MOB3C, MPP4, MUCL3, MYPN, NOCT, NPIPA8,
NR1I2, NTN5, NUDT16, ODAPH, OR13C3, OR2AJ1, OR7D2, ORM2, PADI1, PAPLN, PATE2, PAX3, PCDHB11, PCDHB12, PCDHGC5, PDZRN4, PGBDF, PHF24, PHOX2A, PIGZ, PLA2G4E, PLEK2, PMCH, PMF1, PPBP,
PPT2, PRL, PROZ, PRSS41, PRSS57, PSD2, PSMD8, QRFP, RHCG, RNF111, RPL27, RPL39L, RSPH4A, SAP18, SCGB3A1, SIRPA, SLC10A6, SLC17A8, SLC25A21, SLC30A4, SLC32A1, SLC37A4, SLC45A2, SLC4A1, SLC6A13,
SLCO2B1, SMIM35, SMIM5, SMPD3, SMR3B, SNX31, SPAG6, SPAST, SPEF1, SPHKAP, SPINK13, SSMEM1, ST6GALNAC2, STK31, STRIT1, SYNGR4, TAF1C, TAS2R40, TBX2, TEKT5, TERF1, TEX12, TMCO2, TMEM255A, TMPRSS13,
TMPRSS3, TNFRSF12A, TNFRSF13C, TPRG1, TRH, TRIM15, TTC22, UPK3A, ZBED6, ZFP37, ZG16B, ZNF132, ZNF202, ZSWIM2, ZYX
